Gene set: Tolimidone
Species: Homo sapiens
Database: Harmonizome dataset DeepCoverMOA Drug Mechanisms of Action
Link: https://pubchem.ncbi.nlm.nih.gov/compound/39065
Set type: drug perturbation
Association: gene-small molecule associations by differential expression of gene following small molecule perturbation
Measurement: protein expression by mass spectrometry

High expression (100):
PIP SEZ6L2 TSLIG1 CCND3 TMEM62 TMEM120A DYNC2I1 LAMA2 VASN ZNF227 LYST NEIL1 ATF1 VMA21 SRD5A3 CELSR3 CFAP58 FGFBP1 LASP1 TRMO HNRNPK CAPZB ALPK1 PLA2G12A YBX3
GPR161 NHP2 TEAD2 GGPS1 SLC25A52 H3-3A ZDHHC8 ZBED2 ATP9B BRWD3 WDR24 ZFHX2 WDR7 SCARA3 ANKRD22 PRSS12 DENND3 BLTP2 DGKE DNAH9 ZXDC RNF126 CLASRP TIMM17B CCDC32
ODC1 TMEM230 DDX11 ZNF746 COX10 RHOD LAMP2 PRKX MICOS10 TNFAIP1 KRTCAP3 KMT5C GALNT11 PARPBP ZNF197 METAP2 NOMO1 SBNO2 DCLRE1B RBMS1 TRIM23 ZNF436 ALKBH2 CDC37 COMMD10
TVP23C HSP90AA4P RPS26 IL6ST CNTLN PIP5K1A FAM124A INVS UQCR10 PRDM16 SHCBP1 ASB13 MT-CO2 MEGF8 KCTD2 ENDOV CCDC28A EREG INPP5J BSPRY ACSL6 MCPH1 ATPAF2 MATR3 CCDC25

Low expression (100):
SBSN AZGP1 EPHA4 TUB TTLL4 FBXW2 SH3YL1 ELL3 PRAME C7 SPEG ACTL8 SLC6A17 ARNT2 BHLHA15 PXDN COPRS ABTB2 RELCH CDCA4 PLEKHA4 PISD DNAH5 CBFA2T2 LGALSL
ANGPTL4 TGFB1I1 SPTBN5 PGGHG KLK6 MAGEF1 LRFN3 COL6A3 B2M PSMB9 GALNT5 NCOA1 JPT1 DOHH ACTBL2 ZC3H14 HINT3 TEDC1 SNTB1 CABLES2 NR1D2 TNFRSF12A GID8 DYNLT3 MAPKBP1
ZNF581 RPE CRCP CLIP4 L3MBTL2 PPP1R11 RUFY3 NDRG2 MT-ATP6 RCAN1 FARP2 ATL1 CDC26 RAD52 SLC19A2 DOLK KDM5B UBQLN2 RNASEH2C FAM219B FURIN KCNAB2 GVINP1 TIMM22 RNF130
PLA2G6 SRCIN1 SF1 TRMT2B KPTN DENND4B KMT2B GSE1 STMN1 HRH1 TWSG1 CSTF2 CLTA PACRGL MISP3 TIMP1 KPNA5 CENPP MSH5 CYB5A POLR2M CCDC91 RUNDC1 CLCN2 BRD7
